Organism: Homo sapiens
Source: Enrichr library Old CMAP
Set type: genes differentially expressed after treatment with a drug or compound
Resource: http://www.broadinstitute.org/cmap/

Up-regulated or higher (100):
ABLIM3, ACSL5, ADAM22, ADGRL1, AKR1C4, ALDH3B2, ANKRD2, ASPSCR1, ATP2A2, BFSP2, C1orf21, CA9, CASP1, CASP4, CBLIF, CCN4, CHKB, CNTRL, COL4A1, CYP2C9, DNAI4, DNAJB12, ECE1, EIF2S2, ELMO2,
FAM13C, FBXW10B, FNDC8, FOXN2, FUT3, GABRB1, GAS7, GNAO1, GYG2, HDGFL3, HECW1, HGFAC, HTR4, IFI27, IFI6, IFIT1, IFT140, IL1RN, KCNMB1, LAIR2, LIN7A, LMOD1, LOC157627, LRRC23, LRRC61,
MAPK13, MICAL1, MOB3B, MOG, MZF1, NME5, NR3C1, NUDT6, OLFM1, OSMR, OTUB2, PAFAH2, PARP11, PCDHB13, PDLIM7, PGAM2, PLCG1, PRKAR2A, PRY, QTRT1, RABEP2, RETREG1, RNF125, RPGRIP1L, SEMA4A,
SEMG2, SFTPC, SMARCA2, SMIM14, SMPD2, SPAM1, SPDEF, SPOCK2, STX5, TAB1, TAF1C, TGFB2, TGFBI, TNFAIP2, TRPC1, TSPAN9, UNC93B1, VIPR2, WNT1, ZC3H13, ZNF287, ZNF45, ZNF532, ZNF75D, ZNF821

Down-regulated or lower (100):
- ONECUT2 (one cut homeobox 2)
- HIRA (histone cell cycle regulator)
- JMJD4 (jumonji domain containing 4)
- ARID3A (AT-rich interaction domain 3A)
- PACSIN3 (protein kinase C and casein kinase substrate in neurons 3)
- TMEM53 (transmembrane protein 53)
- SEMA4D (semaphorin 4D)
- LCP1 (lymphocyte cytosolic protein 1)
- RHBDF2 (rhomboid 5 homolog 2)
- RHPN1-AS1 (RHPN1 antisense RNA 1)
- DNAH17 (dynein axonemal heavy chain 17)
- MACROH2A2 (macroH2A.2 histone)
- MUL1 (mitochondrial E3 ubiquitin protein ligase 1)
- USP27X (ubiquitin specific peptidase 27 X-linked)
- TRAIP (TRAF interacting protein)
- SYT17 (synaptotagmin 17)
- TBX19 (T-box transcription factor 19)
- PSTPIP2 (proline-serine-threonine phosphatase interacting protein 2)
- CLDN9 (claudin 9)
- B3GNT4 (UDP-GlcNAc:betaGal beta-1,3-N-acetylglucosaminyltransferase 4)
- C1orf35 (chromosome 1 open reading frame 35)
- CPPED1 (calcineurin like phosphoesterase domain containing 1)
- FBXO31 (F-box protein 31)
- IL2 (interleukin 2)
- RAB32 (RAB32, member RAS oncogene family)
- STAG3L4 (STAG3 cohesin complex component like 4 (pseudogene))
- CTNNBL1 (catenin beta like 1)
- SLC37A1 (solute carrier family 37 member 1)
- ASB9 (ankyrin repeat and SOCS box containing 9)
- F8 (coagulation factor VIII)
- DAPP1 (dual adaptor of phosphotyrosine and 3-phosphoinositides 1)
- HOXC11 (homeobox C11)
- COL9A2 (collagen type IX alpha 2 chain)
- RNF31 (ring finger protein 31)
- FURIN (furin, paired basic amino acid cleaving enzyme)
- PIM2 (Pim-2 proto-oncogene, serine/threonine kinase)
- TGFB1I1 (transforming growth factor beta 1 induced transcript 1)
- TRABD (TraB domain containing)
- GPX2 (glutathione peroxidase 2)
- LRCH3 (leucine rich repeats and calponin homology domain containing 3)
- PRRG4 (proline rich and Gla domain 4)
- MED9 (mediator complex subunit 9)
- SMPDL3B (sphingomyelin phosphodiesterase acid like 3B)
- CHST11 (carbohydrate sulfotransferase 11)
- FOXRED2 (FAD dependent oxidoreductase domain containing 2)
- PLEKHJ1 (pleckstrin homology domain containing J1)
- PROCR (protein C receptor)
- CBX4 (chromobox 4)
- AGPAT3 (1-acylglycerol-3-phosphate O-acyltransferase 3)
- OR7E47P (olfactory receptor family 7 subfamily E member 47 pseudogene)
- RAPGEFL1 (Rap guanine nucleotide exchange factor like 1)
- WDR19 (WD repeat domain 19)
- KLF11 (KLF transcription factor 11)
- SPINK4 (serine peptidase inhibitor Kazal type 4)
- XYLT2 (xylosyltransferase 2)
- CBX7 (chromobox 7)
- FGGY (FGGY carbohydrate kinase domain containing)
- MC1R (melanocortin 1 receptor)
- PRRG2 (proline rich and Gla domain 2)
- RIPK1 (receptor interacting serine/threonine kinase 1)
- SLC9A2 (solute carrier family 9 member A2)
- RAB33B (RAB33B, member RAS oncogene family)
- RPL39L (ribosomal protein L39 like)
- IFT81 (intraflagellar transport 81)
- AMDHD2 (amidohydrolase domain containing 2)
- ARSB (arylsulfatase B)
- RAMP1 (receptor activity modifying protein 1)
- ZNF586 (zinc finger protein 586)
- LYPLA2P1 (LYPLA2 pseudogene 1)
- GNB1L (G protein subunit beta 1 like)
- DET1 (DET1 partner of COP1 E3 ubiquitin ligase)
- RNF122 (ring finger protein 122)
- CTAGE9 (CTAGE family member 9)
- ZNF639 (zinc finger protein 639)
- RASA2 (RAS p21 protein activator 2)
- CBR4 (carbonyl reductase 4)
- SLC25A40 (solute carrier family 25 member 40)
- STXBP2 (syntaxin binding protein 2)
- SCN1B (sodium voltage-gated channel beta subunit 1)
- SLC25A21 (solute carrier family 25 member 21)
- TMEM62 (transmembrane protein 62)
- LOC729799
- STX1A (syntaxin 1A)
- GLI3 (GLI family zinc finger 3)
- KLF7 (KLF transcription factor 7)
- ZNF74 (zinc finger protein 74)
- HMOX1 (heme oxygenase 1)
- PRR14L (proline rich 14 like)
- CEP72 (centrosomal protein 72)
- BBC3 (BCL2 binding component 3)
- PILRB (paired immunoglobin like type 2 receptor beta)
- RUFY2 (RUN and FYVE domain containing 2)
- FBXL2 (F-box and leucine rich repeat protein 2)
- ACTR3B (actin related protein 3B)
- MPDU1 (mannose-P-dolichol utilization defect 1)
- ZNF212 (zinc finger protein 212)
- LRFN3 (leucine rich repeat and fibronectin type III domain containing 3)
- HPSE (heparanase)
- ZNF141 (zinc finger protein 141)
- TUBA3C (tubulin alpha 3c)

Set: denatonium benzoate-5480
